# CPC012 HT29 6H-wortmannin-10.0

Organism: Homo sapiens
Source: Enrichr library LINCS L1000 Chem Pert
Set type: genes differentially expressed after treatment with a drug or compound
Resource: https://clue.io/

Up-regulated or higher (55):
- ABI2 (abl interactor 2)
- ACTB (actin beta)
- ADA (adenosine deaminase)
- ANK1 (ankyrin 1)
- ASCL2 (achaete-scute family bHLH transcription factor 2)
- ASCL3 (achaete-scute family bHLH transcription factor 3)
- AVIL (advillin)
- BIRC2 (baculoviral IAP repeat containing 2)
- BNC2 (basonuclin zinc finger protein 2)
- CA14 (carbonic anhydrase 14)
- CAPN1 (calpain 1)
- CASKIN2 (CASK interacting protein 2)
- CASP10 (caspase 10)
- CCNA2 (cyclin A2)
- CCNC (cyclin C)
- CCZ1 (CCZ1 vacuolar protein trafficking and biogenesis associated)
- CD47 (CD47 molecule)
- CHML (CHM like Rab escort protein)
- CLASP2 (cytoplasmic linker associated protein 2)
- CLEC4A (C-type lectin domain family 4 member A)
- CRH (corticotropin releasing hormone)
- CRYZ (crystallin zeta)
- CTSB (cathepsin B)
- DCTD (dCMP deaminase)
- DNAH6 (dynein axonemal heavy chain 6)
- DST (dystonin)
- DSTNP2 (DSTN pseudogene 2)
- DUSP22 (dual specificity phosphatase 22)
- DUSP7 (dual specificity phosphatase 7)
- EBP (EBP cholestenol delta-isomerase)
- EDA (ectodysplasin A)
- ELP4 (elongator acetyltransferase complex subunit 4)
- FBXL6 (F-box and leucine rich repeat protein 6)
- FRS2 (fibroblast growth factor receptor substrate 2)
- G6PC2 (glucose-6-phosphatase catalytic subunit 2)
- GAA (alpha glucosidase)
- GNAI2 (G protein subunit alpha i2)
- HNF4A (hepatocyte nuclear factor 4 alpha)
- KIAA0753 (KIAA0753)
- LST1 (leukocyte specific transcript 1)
- MISP (mitotic spindle positioning)
- MRPL12 (mitochondrial ribosomal protein L12)
- NUDT7 (nudix hydrolase 7)
- OXSM (3-oxoacyl-ACP synthase, mitochondrial)
- PIK3R3 (phosphoinositide-3-kinase regulatory subunit 3)
- PPID (peptidylprolyl isomerase D)
- PROS1 (protein S)
- PRPF4 (pre-mRNA splicing tri-snRNP complex factor PRPF4)
- PSMD10 (proteasome 26S subunit, non-ATPase 10)
- PTPN13 (protein tyrosine phosphatase non-receptor type 13)
- RNPS1 (RNA binding protein with serine rich domain 1)
- SMC1A (structural maintenance of chromosomes 1A)
- SPAG7 (sperm associated antigen 7)
- TP53 (tumor protein p53)
- ULK2 (unc-51 like autophagy activating kinase 2)

Down-regulated or lower (34):
- FHL1 (four and a half LIM domains 1)
- DPF2 (double PHD fingers 2)
- MRPL19 (mitochondrial ribosomal protein L19)
- SHLD2 (shieldin complex subunit 2)
- JMJD7 (jumonji domain containing 7)
- IGFBP1 (insulin like growth factor binding protein 1)
- LDAH (lipid droplet associated hydrolase)
- CEP290 (centrosomal protein 290)
- ANKLE2 (ankyrin repeat and LEM domain containing 2)
- ARSJ (arylsulfatase family member J)
- ITGB4 (integrin subunit beta 4)
- C8orf44 (chromosome 8 putative open reading frame 44)
- CCPG1 (cell cycle progression 1)
- RPL39L (ribosomal protein L39 like)
- BZW1 (basic leucine zipper and W2 domains 1)
- CDK13 (cyclin dependent kinase 13)
- MELK (maternal embryonic leucine zipper kinase)
- GJB3 (gap junction protein beta 3)
- GOSR1 (golgi SNAP receptor complex member 1)
- DPP6 (dipeptidyl peptidase like 6)
- CPNE6 (copine 6)
- GABRQ (gamma-aminobutyric acid type A receptor subunit theta)
- TNIP1 (TNFAIP3 interacting protein 1)
- PDIA6 (protein disulfide isomerase family A member 6)
- AASS (aminoadipate-semialdehyde synthase)
- IGFBP2 (insulin like growth factor binding protein 2)
- AGFG2 (ArfGAP with FG repeats 2)
- ID4 (inhibitor of DNA binding 4)
- CDK5RAP3 (CDK5 regulatory subunit associated protein 3)
- CHMP6 (charged multivesicular body protein 6)
- ADAMTS8 (ADAM metallopeptidase with thrombospondin type 1 motif 8)
- SH3BP5 (SH3 domain binding protein 5)
- GP2 (glycoprotein 2)
- ALDH3A2 (aldehyde dehydrogenase 3 family member A2)
